K562 MESNA 10UM 24H
Homo sapiens, Enrichr library Sciplex Drug Perturbation Signatures 2025

Set type: genes differentially expressed after treatment with a drug or compound
Resource: https://jaspar.elixir.no/

Up-regulated or higher (496):
ABCA3, ABCC1, ABCC4, ACACA, ACER3, ACSBG1, ACVR1, ACYP2, ADAMTS3, AEBP2, AFMID, AIG1, ANK1, ANK3, ANKMY2, ANLN, ANTXR2, ARFGEF2, ARHGAP35, ARHGAP6, ARL15, ASCC1, ASXL1, ATAD5, ATG10,
ATG7, ATM, ATP2C1, ATP5PB, ATXN10, AZIN2, BAZ1B, BCAS3, BCAT1, BCR, BICRAL, BLMH, BMP2K, BTF3L4, CA12, CALU, CAMKMT, CAMTA1, CAPN5, CAPZB, CBX1, CBX5, CCDC125, CCDC18, CCM2,
CCNI, CCNY, CCZ1B, CD2AP, CDC25C, CDC45, CDK12, CDK5RAP2, CENPE, CEP250, CFAP161, CHD3, CHD4, CHD8, CHID1, CHLSN, CKAP2L, CKAP5, CLASP2, CLCN3, CLCN6, CLIC4, CMBL, CMC4, COLGALT2,
COPG2, COX19, COX6A1, CPQ, CPSF4, CPSF7, CREB1, CREBBP, CRTC3, CSK, CUL1, CUL4A, CYRIB, DCAF7, DCHS2, DDX10, DEK, DEXI, DGKH, DHDDS, DHX35, DIAPH1, DLG1, DLGAP3, DNAJC16,
DNAJC8, DNAJC9, DNM1L, DNPEP, DOCK2, DPP9, DTWD1, ECI1, ECI2, EDARADD, EIF3G, EIF3H, ELP4, EP400, ERBIN, ERC1, ERGIC2, ERN1, ESRRB, EXOC1, EXOC4, EXOC6, EZH2, FAF1, FAM120A,
FAM13A, FAM13B, FAM184A, FAM193B, FAM76B, FANCI, FASN, FBXO17, FBXO9, FLNC, FLOT1, FTL, FUBP1, FYCO1, GABRG3, GALNT5, GANAB, GATAD2A, GBE1, GDE1, GFOD2, GLG1, GMDS, GNB1, GNL3L,
GNPDA1, GOLGA1, GPATCH4, GPBP1L1, GRAP2, GTF2B, HACD2, HACD3, HEATR3, HERC1, HERC4, HIBADH, HIP1, HIRA, HNRNPA2B1, HNRNPD, HNRNPR, HS2ST1, HS3ST3A1, HUWE1, IFT88, IGF2BP1, IGF2BP3, IMMP2L, INO80,
INPP5B, INSIG1, INVS, IPMK, ITCH, ITFG1, ITSN2, KATNBL1, KDM2A, KDM2B, KDM5C, KHDC4, KIF5B, KMT2A, KMT2D, KMT5B, KPNA4, LAPTM4B, LARP1, LARP4B, LCOR, LCP2, LDAH, LDB2, LHFPL2,
LIMD1, LMAN1, LMO2, LMTK2, LRCH1, LRIG2, LUC7L, MACO1, MACROD1, MAD1L1, MAN1A1, MAP2K2, MAP3K14, MAP3K20, MAP4, MAP4K3, MAP4K5, MAPKBP1, MARCHF3, MARCHF7, MBNL1, MBOAT2, MCAM, MCM3AP, MDH2,
MEAK7, MECP2, MED13, MED13L, MEF2C, MEIOB, MESD, METAP1, METAP1D, METTL25B, MFGE8, MFSD11, MFSD12, MICALL2, MINDY3, MINK1, MLLT10, MORC3, MPG, MRPS35, MRPS5, MSI2, MTDH, MTR, MUSK,
MVD, MYADM, MYO18B, MYO19, MYO1D, MYO9A, NANS, NAP1L1, NASP, NAV1, NCAPG, NCLN, NDC80, NDUFB2, NDUFV3, NECTIN2, NEK7, NFATC3, NFX1, NLK, NMNAT3, NPEPPS, NSD2, NSD3, NSRP1,
NUCKS1, NUMA1, NUMB, NUP205, NUP35, OXCT1, PARD3B, PARN, PAXIP1, PCGF6, PCMT1, PDE7A, PDIA3, PDLIM5, PEBP1, PELP1, PGPEP1, PHF21A, PIAS1, PIGU, PITPNB, PLA2G12A, PLEC, PLEKHA2, PMEPA1,
PMM2, POLDIP3, POLR1A, POLR2D, POLR3G, POM121C, PPARD, PPARGC1B, PPIG, PPIP5K2, PPM1H, PPP1R9B, PPP2R1B, PPP2R5E, PPP6R2, PPP6R3, PRDX5, PRIM2, PRKCA, PROC, PRP4K, PRPF4, PRR11, PRR12, PSMA4,
PSMD11, PSMD5, PSMD8, PTEN, PTGES2, PTH2R, PTPN1, PTPN11, PTPN18, QPRT, RAB12, RAB1A, RAB6A, RAD21, RALGAPB, RANBP2, RAPGEF1, RAPGEF2, RBM39, RERE, RFX7, RHAG, RHD, RHOBTB3, RLF,
RMDN3, RNF149, RNF182, RNF41, ROCK1, RORA, RPAP2, RPL10A, RPL32, RPL37, RPLP1, RPRD1A, RPRD2, RPS11, RPS6KC1, RRBP1, RTN4, RYR1, SASH1, SBNO1, SCG3, SDCCAG8, SEC24A, SELENOF, SEPTIN11,
SERGEF, SET, SFMBT2, SFTPA2, SINHCAF, SIPA1L1, SIRAL2, SKA2, SLC11A2, SLC22A4, SLC23A1, SLC25A37, SLC35F3, SLC38A1, SLC44A5, SLC6A4, SLC7A5, SMAD3, SMARCA5, SMG5, SMG6, SMIM8, SNRPC, SNW1, SNX9,
SOD2, SOS1, SP3, SPRING1, SQLE, SQSTM1, SRFBP1, SRPRA, SRRM2, SSBP2, SSR1, SSR3, ST3GAL1, ST6GAL1, STAT1, STAT3, STAT5B, STX12, STXBP5, SUPT3H, SUSD1, SYNGAP1, TAC4, TAFA2, TARS1,
TASOR2, TC2N, TCF12, TCF20, TEAD1, TENM1, TET1, TET3, TFDP2, TFPI, TFR2, TFRC, TGFB1, THRB, THUMPD2, TJP2, TMC6, TMEM135, TMEM69, TMOD1, TMPO, TNRC6A, TOP3B, TOR1B, TPT1,
TRAP1, TRIP12, TRPM7, TSC22D2, TTBK2, TTC17, UBA3, UBE2D2, UBE2I, UFD1, USP12, USP34, VCL, VPS41, VTI1A, VWDE, WDR70, WT1, WWC2, WWOX, XPO1, XRCC6, XRN1, YES1, YWHAZ,
ZBTB35, ZBTB4, ZC3H13, ZC3HAV1, ZCCHC7, ZFP36L2, ZFPM1, ZFR, ZFYVE28, ZNF106, ZNF169, ZNF207, ZNF3, ZNF346, ZNF431, ZNF440, ZNF609, ZNF644, ZNF846, ZNRF1, ZZEF1

Down-regulated or lower (498):
AAK1, ABCB8, ABHD5, ABL1, ACBD3, ACSL3, ACSL4, ACTR2, ADAMTS14, ADGRB3, AFF1, AGPAT4, AHCYL1, AK1, AKAP9, AKR1A1, ANAPC10, ANGPT1, ANO10, ANP32B, AOPEP, APOE, APRT, ARF1, ARFIP1,
ARHGAP21, ARHGEF11, ARHGEF12, ARID1B, ARID4B, ARPC2, ASPH, ATAD2, ATP1B3, ATP2B1, ATP7A, ATXN2, AUH, AVL9, BACH2, BAZ2B, BDP1, BIRC6, BMPR2, BNIP3L, BPTF, BRAF, BRI3BP, BRIP1, CALR,
CAMK2G, CANX, CAPRIN1, CBL, CCDC124, CCDC137, CCDC138, CCDC57, CCDC88A, CCS, CD151, CD59, CDC42BPA, CDK13, CDKAL1, CDT1, CENPK, CENPP, CEP170, CEP192, CERS6, CFAP251, CHST11, CISD1, CLINT1,
CLIP1, CLPTM1, CMPK1, CNOT1, CNOT10, CNOT4, CNOT6L, CNTNAP2, COPA, CORO2A, COX8A, CPEB4, CRADD, CRPPA, CTBP2, CTSD, CUX1, CWF19L2, CYBRD1, DAAM1, DARS1, DCAF10, DCAF6, DDX24, DDX46,
DENND1A, DENND4A, DENND5A, DHCR24, DHX30, DIP2B, DMD, DNAAF9, DNAJC1, DNAJC11, DNAJC5, DNMT3B, DOCK11, DOCK7, DOCK8, DOCK9, DYNC1H1, EGLN1, EHBP1, EHMT1, EIF2B3, EIF3I, EIF5B, ELF2, EMP3,
ENO1, ENOX2, ENPP3, EPB41, EPB41L2, EPRS1, ERO1A, ESYT1, ETF1, ETV6, EXT1, EZR, FAM168A, FANCL, FAR1, FASTKD1, FBXL17, FER, FGD6, FGGY, FHIT, FMNL3, FNDC3B, FOXN2, FRRS1,
FZR1, GAB2, GALNT15, GALNT2, GAPDH, GAPVD1, GART, GCC2, GCLM, GLUL, GPHN, GPN2, GSTCD, GTPBP10, GULP1, H1-10, HBG2, HBS1L, HDAC2, HEATR1, HIBCH, HLCS, HLTF, HNRNPF, HNRNPM,
HSP90AA1, HSP90B1, HSPA5, HSPD1, IARS1, IGF2BP2, INTS6, IQGAP1, IQGAP2, ITGB1, ITPR1, JAK1, JARID2, JMJD1C, KAT7, KAZN, KDM4B, KHDRBS1, KHSRP, KIAA0319L, KIAA1328, KIF13A, KIF2A, KIFAP3, KLHL22,
KLHL24, KMT2C, KNTC1, KPNB1, KRT19, KRT8, KTN1, LAMP2, LARS1, LARS2, LEPROT, LRBA, LRIF1, LYN, MACF1, MADD, MAML2, MAN1A2, MAP3K7, MAP7, MAPK1, MAPK14, MARK3, MCM7, MCM8,
MCM9, MCPH1, MDN1, MEIS2, METAP2, METTL16, METTL8, MINDY2, MKLN1, MKNK1, MMP12, MMS22L, MOB1B, MON2, MORF4L2, MRPS25, MSL2, MTCL2, MTHFR, MYH10, MYO16, NAA15, NAA25, NARS2, NBAS,
NCKAP1, NCOA1, NCOA3, NDC1, NF1, NFAT5, NFE2L2, NFIA, NFYC, NIBAN1, NMU, NOL9, NONO, NOSTRIN, NPR2, NQO2, NR2F2, NR3C1, NSMCE2, NSUN2, NSUN6, NUDCD3, NUDT3, NUDT5, NUP153,
NUP155, NUP210, NUP214, NVL, OGA, ORC3, OS9, OSBPL3, P2RX1, PABPC4, PAICS, PARG, PARVB, PBK, PCCA, PCED1B, PDCD6IP, PDE4DIP, PDE8A, PDS5A, PHC3, PHF3, PHKB, PHTF1, PIK3CB,
PIP4K2A, PKM, PKN2, PLEKHA5, POGZ, POLA1, POLH, PPM1B, PPP1CA, PPP2R2A, PRKCI, PRKCSH, PRKDC, PRMT3, PRRC2A, PRRC2B, PRRC2C, PSME4, PTK2, PTMA, PTPRA, PTPRJ, PTTG1IP, QRSL1, R3HDM1,
RAB11FIP1, RABGAP1L, RAD17, RAD9A, RANBP9, RARS2, RASSF3, RB1CC1, RBBP4, RBM20, RC3H1, RELN, REV3L, RFWD3, RFX3, RHOT1, RNF130, RNF24, RO60, RPL15, RPL22, RPL27A, RPL6, RPL7L1, RPLP0,
RPS12, RPS14, RPS15, RPS17, RPS18, RPS19, RPS2, RPS29, RPS6, RPS6KA5, RPS8, RREB1, RRM1, RSF1, RSL24D1, RUFY1, SAMD8, SCAI, SCFD1, SCFD2, SCN9A, SEC11A, SEC24B, SEC24D, SELENOI,
SELENOO, SENP7, SEPTIN9, SERF2, SERINC5, SETD2, SETD5, SETX, SFPQ, SGMS1, SH2B3, SHTN1, SIK3, SIPA1L3, SKIC3, SLC12A2, SLC16A1, SLC20A2, SLC25A21, SLC27A4, SLC2A1, SLC2A3, SLC35D4, SLC6A6, SLC7A11,
SLC9A1, SMARCAD1, SMC3, SMG1, SND1, SNRNP40, SOS2, SPAG9, SPATS2, SPOP, SPTBN1, SRBD1, SRP72, SRPK2, SSH2, SSR4, ST3GAL3, STAG2, STK24, SUGP2, SUMF1, SUSD6, SYNJ2, TAF1, TAF3,
TANC2, TAOK3, TAPBP, TBC1D8, TBL1X, TBL1XR1, TCEA1, TCERG1, TET2, TEX15, TGOLN2, THEM4, THOC2, TLK1, TLK2, TMEM50A, TMEM63A, TNFRSF10A, TNKS, TNPO2, TNRC6B, TOP2B, TPM3, TPM4, TPR,
TPST2, TPX2, TRA2A, TRAPPC10, TRIM24, TUBA1B, TUG1, TULP4, TUT4, TXNL4A, TYW1, UBAC1, UBAP2L, UBE2O, UBE3C, UBE3D, UBL4A, UBR2, UBXN7, UGGT1, USP14, USP24, USP48, USP6NL, VGLL4,
VIM, VPS13C, WARS1, WARS2, WDFY1, WDHD1, WDR44, WRN, WWP1, XRCC4, YDJC, ZBED4, ZEB2, ZFAND3, ZFPM2, ZMYM4, ZMYND8, ZNF148, ZNF280D, ZNF367, ZNF721, ZNRF3, ZYG11B
